# Follicular Regulate Cytotoxic-Like Helper GSE133533 1

Organism: Mus musculus
Source: Enrichr library RNAseq Automatic GEO Signatures Mouse
Set type: genes differentially expressed between conditions of a GEO RNA-seq study

Up-regulated or higher (250):
Maea, Gpr132, Ifit3b, Fzd10, Dtx1, Unc5cl, Esyt1, Npc1, Mpp2, Oas3, Klf6, Hspd1, Gnb2, Esm1, Etv6, Lsp1, Gas7, Hsph1, Ssh1, Prdm1, Tpst2, Rgs1, Psmb8, Ube2l6, Trim65,
Iigp1, Tuba1a, Havcr2, Ppa1, Ifit3, Klf2, Ifi47, Ccr2, Rxra, Padi2, Gpr183, Sell, AIM1, Gbp2, Sult6b1, Hspa1a, Gvin1, Tgfb3, Ptger4, Tm6sf1, Wrnip1, Tmem115, Gzmb, Stip1, Mbp,
Adcy3, Stat1, Fkbp4, Nectin1, Rab27a, Emp1, Chst10, Tagln2, Npc2, Septin11, Myadm, Hspa8, Itgb7, Icos, Ankrd29, Shb, Gzmk, Eomes, S100a4, Cacng8, Ahnak, Kcnip3, Pdlim1, Fbxo7, Adap1,
Ifit1, Arhgap26, Adrb2, Wfikkn2, Oasl2, H1f2, Grip2, Flna, Nme2, Zbp1, Tmt1a, Itgad, Ttc39c, Gvin2, Trib2, Dlg5, Apaf1, Zmat3, Irgm1, Ifi35, Ly6a, Gvin-ps4, Cacng7, Ifi44, Ddr1,
S100a13, Il18r1, Anxa6, Rai14, Dnajb1, S1pr1, Oas1a, Dpysl2, Ccr5, Chst2, Nmi, Phf11c, Kbtbd11, Zbtb2, Parp14, Plxdc1, Pogk, Nod2, Nxn, Sidt1, Lpin1, Rtp4, Gbp6, Nod1, Crip1,
Usp18, Tbx21, Glipr2, Rasa3, Parp9, Rnf114, Apobec2, Dennd5a, Spn, Runx3, Cacnb3, Rsad2, Chmp4b, Bst2, Gpx1, Cytip, Ankib1, Rtn4rl1, Aida, Macir, Bcl9l, Ptpn9, Trex1, Serpina3f, Gpd1l,
Adam19, Hopx, Grhl1, Myo3b, Ifi204, Pycard, Dpy19l1, Hspa1b, Plcl2, Pcyt1a, Pknox1, Dcaf1, Ebp, Ccl4, Mmp10, Sorl1, Raly, Cnp, Cmpk2, Ret, Gzma, Taf4b, Lpp, Isg15, Lilrb4b,
Kcnk5, Glp1r, Banp, Ifi27l2a, Il10, Oasl1, Rgmb, Acot11, Psmb10, Ksr1, Eno1, Serpini1, Kremen2, Serpina3g, Anxa2, Ms4a4b, Ccl5, Cxcr3, Tshz1, Misp3, Baz1a, Ier3, Tmprss13, Gna15, Paqr4,
Igtp, Rap1gap2, Cry1, Nkg7, Luzp1, Arl4c, 2510039O18Rik, Nebl, S1pr4, Tgtp2, H2-T23, Cdk6, Itpk1, Mapk6, Notch1, Prf1, Agpat4, Stk24, Emp3, H2-T22, Ripor2, Crip2, Plxna1, Podnl1, Lrrc8a,
Aprt, Kcnab2, Ifi206, Nfatc2, S100a6, Trim30a, Arnt2, Ostf1, Tppp, Ldha, Gm2a, Glrx, Dtx3l, Focad, Il12rb2, Vim, Lrrc8c, Rora, Fam53b, Ehd3, Degs1, Lgals3bp, Lrba, Capn2, Pcdhgc3

Down-regulated or lower (248):
2900026A02Rik, Abca1, Adamts6, Adamtsl2, Adss1, Ahi1, Akap17b, Aldh6a1, Amz2, Apba1, Hap1, Arhgap18, Art2a, Axl, B3galt1, Baz2b, Bbs2, BC021614, Bcam, Boc, Btla, C2cd4b, C2cd5, Ca11, Cacna1d,
Card6, Catsperd, Cc2d2a, Ccdc112, Ccdc50, Ccr8, Cd160, Cd200, Cd27, Cd79b, Cd83, Cdh23, Cdh24, Ceacam-ps1, Cep41, Cerk, Cfap20dc, Chchd7, Chdh, Cnksr3, Col5a3, Colq, Coro2a, Creb3l2, Csf1,
Cstad, Ctnnd1, Cul9, Cyth3, Cyth4, D630039A03Rik, Decr1, Dlg3, Dmac2l, Dok3, Dusp16, Ecm1, Eea1, Egr2, Ephx1, Ercc6l2, Fam3c, Fbxo32, Fcmr, Fcrl1, Fgd6, Fgf2, Fnta, Foxj1, Foxp3,
Ganc, Gm14295, Gm20689, Gm2956, Gm4956, Gm5124, Gm7367, Gnaq, Gpr83, Gprasp2, Greb1l, Grik5, Gsap, Gucy1a1, Gucy2g, Hc, Hgfac, Hivep3, Hmgb3, Hook3, Ifngr2, Ift172, Ift80, Igf1r, Ighd,
Ighm, Ikzf4, Inpp5f, Itgav, Kansl1l, Kat6b, Kcnf1, Kcnq5, Kdm2b, Kif13a, Ktn1, Lamc1, Lclat1, Ldhb, Lmln, Lrig1, Lrrc32, Lrrk2, Ltbp4, Lyn, Magi3, Map2, Matk, Mbnl2, Mctp1,
Mgst2, Mib1, Mical3, Mmd, Mmp15, Mpp7, Mturn, Muc16, Myo1e, N4bp2, Neurl3, Nhsl1, Nol4l, Noxa1, Npas4, Npnt, Nr2c1, Nrbp2, Nrgn, Nrn1, Nt5e, Nucb2, Odf2l, Optn, Osbpl1a,
Pacsin1, Pam, Pard6g, Parp8, Pax5, Pdcd1lg2, Pde2a, Pdk2, Pdlim7, Peli3, Penk, Per2, Pfkfb4, Pgpep1l, Phtf2, Pkhd1l1, Pla2g4f, Plcb4, Plxdc2, Pnma8c, Pou2f2, Ppp3cc, Prdm5, Prickle1, Prkca,
Prox1, Prrt1, Prss41, Ptprj, Ptprs, Rap1gap, Rassf6, Rgl1, Rin2, Rnf130, Rnf170, RP23-41B18.5, Rps12l1, Sdhaf1, Sesn1, Sh3gl3, Sh3rf1, Slc14a1, Slc24a3, Slc25a23, Slc28a2b, Slc29a1, Lat2, Slc9b2, Sptb,
Sspo, Stac3, Stc2, Ston1, Susd4, Sv2a, Swap70, Sytl1, Tanc2, Tbc1d4, Tctn1, Tef, Tenm4, Tex9, Thap2, Thbs1, Thoc1, Tlr9, Tmc3, Tmem17, Tmem254, Tmie, Tnfrsf9, Tom1l2, Trav12d-2,
Trav12n-2, Trav14-1, Tspoap1, Ttc28, Tubg2, Ubash3b, Upf3b, Usp11, Uvssa, Vangl2, Vsig10, Wdr19, Wls, Ypel4, Zbtb47, Zc3h12c, Zc3h6, Pex1, Zfp318, Zfp523, Zfp862-ps, Zfp932, Zfp948

Study: GSE133533
